Genes Up-Regulated In Microglia Of AD Model Mice PMID26001565
Mus musculus, Enrichr library HDSigDB Mouse 2021

Study: PMID:26001565
Set type: gene signatures collected for Huntington's disease research
Resource: https://www.hdinhd.org/

Genes (780):
Crtap, Ensa, Bnip3, Mamdc2, Pole3, Slc25a25, Osbpl8, Plekhh2, B9d2, Spata2, Mmd, Spred2, Elovl7, Alcam, Clec7a, Qpctl, Tmem123, Dpp7, Seh1l, Chaf1b, Mif4gd, Btd, Clec2f, Aopep, Ssr4,
Usp12, Dot1l, Bola2, Clec1a, Lrrc20, Dkk2, Anxa5, Gng12, Nrp2, Mpp4, Fabp5, Tcp1, Stk35, Lrrfip1, Hacd2, Rab20, Chst3, Tmem106a, Tlr2, Gpr4, Stx6, Ctsz, Gnas, Ropn1l, Washc5,
Chst10, Ttyh2, Atg7, Rtl5, Galk1, Chpt1, Ift122, Flt1, Ddit4, Tcim, Slc2a1, Eno1b, Trem2, Sav1, Golph3, Nenf, Gusb, Hint3, P3h3, Borcs7, Dact1, Tmem154, Zbp1, Pnrc1, Hectd2,
Aig1, Ch25h, Prdx6, Dusp3, Psat1, Atp1a3, Anp32b, Sardh, Myo1d, Kcnh2, Perp, Ier2, Gaa, Thnsl2, Irak3, Tmbim1, Ctse, Stx3, Slc4a11, Ddhd1, Lox, Prrg4, Pdzk1ip1, Nab2, Btla,
Ets2, Fgf13, Clint1, Gca, Rnf4, Rassf1, Lrrc8d, Rrad, Prkch, Cdkn1a, Mtcp1, Gys1, Iah1, Ampd2, Csf1, Tusc1, Tmem97, Dtnbp1, Hip1, Npm1, Slc39a14, Ssx2ip, Yipf7, Ift57, Stard4,
Fbxw4, Igbp1, Rgs16, Cycs, Tigar, Bcl10, Cd9, Sp100, Fndc4, Copz2, Alkbh2, Sspn, Tamalin, Gtf3c4, Pgam1, Cd34, St8sia4, Tnfsf8, Sdc4, Ripk4, Phlda1, Prdm1, Rabggtb, Cd99l2, Tpbg,
Rap2b, Mocos, Actr3b, Apoc1, Dhx32, Il1rn, Il1r1, Gpr84, Sra1, Bst2, Ift22, Slc25a3, Tssc4, Mcc, Card11, Dgkz, Nlrp3, Peli2, Mcoln1, Mgst3, Serpine1, Samd4b, Pcbd1, Tob2, Idi1-ps1,
Igfbp6, Trib3, Slc19a2, Zfas1, Actr1b, Adgrg5, Dok4, Il1b, Mgmt, Lgi2, Galnt9, Rora, Slc25a44, Il12b, Procr, Chst2, Noct, Tspan5, Anxa4, Cd68, Pik3ip1, Fars2, Mfge8, Adm, Tbc1d1,
Cdkn2b, Dock6, Phlda3, Srgn, Glcci1, Dusp28, Akt3, Tiparp, Prdx4, Trpm1, Ndufb2, Ube2l6, Gapdhrt2, Il1rl1, Dap, Atp1b3, Nucb2, Rhoc, Tnfaip8l1, Cox5b, Ephx1, Gpr162, Glb1, Pmvk, B2m,
Tmem42, Hpse, Garre1, Nav1, Creld1, Stac2, Ifit3, Pla2g12a, Nrbf2, Mapkapk2, Acot11, Os9, Ndufa1, Plekhb2, Soat1, Pmaip1, Rp9, Hat1, Arl5c, Atp6v1c1, Bax, Vps13c, Bcl2, Susd6, Arnt2,
Nagk, Ell2, Gsto1, Serhl, Fkbp2, Nfkb2, Msmo1, Plpp1, Cd70, Atp1a1, St6gal1, Kcnma1, Mmab, Gcat, Asl, Xrcc3, Qpct, Il4i1, Rnf128, Txnrd1, Srxn1, Il1a, Tspo, Mthfs, Dynlt3,
Il23a, Malt1, Il2rg, Trex1, Nipsnap1, Plaur, Hipk2, Enpp1, Naglu, Mitf, Prnp, Rai14, Angptl4, Gcnt2, Plpp2, Ifnar2, Pmm1, Prickle1, Phldb1, Rab7b, Entpd4, Ldlr, Slc23a2, Sh3bp2, C5ar1,
Hif1a, Rhof, Rbpj, Surf1, Scly, Cstb, Cdkn2c, Tcap, Aplp2, Pgghg, Ppard, Zdhhc21, Trps1, Sord, Baiap2l2, Arl6, Galc, Slc11a1, Cacna1a, Igf1, Sntb2, Usp30, Rhbdf2, Gpha2, Sdk1,
Mcts2, Vegfa, Sdf4, Bcl6, Tbca, Fahd2a, Pick1, Trpc4, Nsmce2, Efna5, Nphp3, Pde4b, Ghr, Nmb, Higd1a, Hcst, Yrdc, Mbp, Adcy4, Treml2, Ier3, Ppme1, Sec14l2, Lgals3bp, Jag2,
Slc35e4, Tmem51, Acot10, Plekha1, Uap1, Bcar3, Gnptg, Ccdc86, Nr4a3, Lamc1, Slc31a1, Ebpl, Snapc1, Ifit2, Grhl1, Apbb2, Gm2a, Colec12, Ifi44, Trerf1, Isg20, Mta3, Cst7, Iqgap3, Mapkapk3,
Stat2, Htatip2, Socs6, Eef2, Slc16a3, Cybb, Srebf1, Aebp2, Rftn1, Alas1, Col9a2, Pcp4, Abi2, Inpp5a, Slc39a4, Pld3, Cd84, Ppt1, Fdps, Fbxo21, Zfand2a, Anxa2, Mpst, Atf5, P2rx4,
Minar1, Dhrs4, Id3, Pogk, Pxdn, Ppp3cc, Mpg, Padi3, Tmem9, Epb41l3, Haao, Avpi1, Slc4a3, Nab1, Glmn, Rsad2, St8sia6, Lmna, Syngr1, Ahcy, Cfb, Tex2, Slfn5, Cd52, Ppm1j,
Cck, Fgr, Bcl2l2, Usp18, Bsg, Vat1, Atp6v1a, Prr15, Fundc2, Dhcr24, Cln6, Tnip1, Cd300lf, Etv4, Tmem120b, Dgke, Acbd6, Igf1r, Panx1, Il27ra, Ppp1r3c, Rell1, Kdf1, Txndc16, Sil1,
Litaf, Echs1, Sgcb, Acss2, Dpys, Bccip, Crem, Kdelr2, Fyn, Cxcl10, Gna14, Hdac9, Trappc6a, Cd14, Eaf2, Gal3st2c, Mx2, Rassf3, Hspa2, Nbl1, Tctn3, Tmbim4, Maged1, Tyrobp, R3hdm2,
Rtp4, Anxa9, Ubap2, Abhd14b, Fblim1, Maff, Kynu, Gpd2, Npc2, Fen1, Atp10a, Pofut2, Agpat4, Rom1, Pgm1, Ldha, Mansc1, Tnfsf9, Tmem39a, Gstm2, Tgfb2, Psmb6, Smim26, Tnfaip8, Ptbp1,
Sod2, Tpm4, Egr2, Sec63, Trpt1, Tmed3, Efemp2, Capg, Cacnb4, Eif2s2, Sqle, E2f6, Tacc2, Dusp15, Gas7, Psmb8, Pdk1, Adora1, Ero1a, Lmnb1, Tfpi, Spp1, Sh3bgrl, Ola1, Nek5,
Psen2, Dync1li1, Glmp, Prkag2, Ctsl, Rusf1, Macrod1, Bbs2, Osbpl3, Smyd2, Prkg1, Arl2bp, Coro1c, Folr1, Ggh, Asb11, Sdc3, Rab3d, Nt5c, Slc2a3, Rap2a, Kif1a, Dnase1l1, B9d1, Aebp1,
Mcoln2, Meox1, Mef2d, Lsm4, Pfkl, Cxcr4, Fxyd6, Rspo1, Phb2, Acadl, Cox6a2, Tsc22d1, Eid1, Il18bp, Mtmr11, Cast, Laptm4b, Cxcl3, Impdh1, Btg2, Clic4, Areg, Akap1, Pde8b, Chst11,
Ctnna3, Gfap, Renbp, Fxyd5, Dhx58, Mrgpre, Mbd2, Cd274, Igfbp5, Cox6b1, Elovl5, Dnajc12, Slc7a1, Mxra7, Cxcl14, Bik, S100a1, Apoe, Slc1a5, Mxi1, Extl2, Ptgs2, Cited4, Pgk1, Tmem184b,
Cdkn2a, Etnk2, Ppfibp1, Pkd1l2, Reps2, Ifih1, Aldoa, Slc44a1, Eif4b, Ramp3, Egln3, Scarb1, Mrpl30, Sema3f, Homer1, Aga, Trim25, Tceal9, Hsd17b7, Acot1, Plxnc1, Cdo1, Arrdc4, Nexn, Vcl,
Aldh5a1, Anxa7, Nup54, Mdfic, Pla2g6, Coq7, Gsn, Lyzl4, Pdcd1, Gabarapl1, Adam9, Il3ra, Cchcr1, Coq10b, Slc15a3, Rnd1, Rnf150, Cldn11, Hmgn3, Pkp2, Cpeb1, Plxna2, F3, Coro2a, Uqcrfs1,
Ly9, Atp6v0d2, Rtraf, Sf3b1, Sh3pxd2b, Plek, Kcnj2, Mr1, Cd74, Slc25a4, Hscb, Creb3l2, Atf7, Tspan17, Nrp1, Sertad1, Ramp1, Flywch2, Piga, Phyh, Upk1a, Gpnmb, Zfyve21, Gpr65, Adamts1,
Pim3, Fgf1, Ptpru, Bcl3, Mif, Ptrh1, Tbc1d4, Asb10, F2r, Uaca, Fabp3, Ptpn2, Slc14a2, Serpine2, Trpm6, Cd28, Cyb5r1, Itgax, Metrn, Sox7, St14, Cited2, Cish, Dipk2a, Paf1,
Mocs1, Fuca1, Pdgfc, Nod2, Tpi1, Adarb1, Lgals3, Syt11, Rusc2, Hexa, Fem1b, Pvr, Aldh1l2, Klhl6, Gnptab, Slc2a6, Sez6l2, Fkbp1b, Neil2, Prr14, Ctsb, Dhcr7, Hemk2, Rnf43, Slc25a13,
Synj2, Fgl2, Tlnrd1, Plxnd1, Apoc2l, Mydgf, Rab11fip4, Abca5, Ifitm2, Radx, Dhx40, Sh2b1, Zdhhc6, Cfap161, Tpd52, Tgif1, Meltf, Slc41a2, Tle2, Gltp, Mpp1, Relb, Sfxn3, Wif1, Fzd7,
Habp4, Marcksl1, Cep43, Tmem160, Lrfn4, Myo5a, Lrpap1, Cd63, Ahcyl1, Polr2d, Arih2, Itga5, Smpdl3a, Tnfaip2, Nap1l1, Mrto4, Apobec1, Gch1, Entpd5, Pdk3, Axl, Apoc4, Cpeb2, Rftn2, Cd69,
Daam1, Ptger4, Cspg4, Atp6v0e2, Vkorc1
